A-Vietnam-1203_CIP048_RG4-2004(H5N1)PB2-627E_7day-MOI-10^4_None_GSE43301
Homo sapiens, Harmonizome dataset GEO Signatures of Differentially Expressed Genes for Viral Infections

Study: GSE43301
Link: http://www.ncbi.nlm.nih.gov/geo/query/acc.cgi?acc=GSE43301
Set type: virus perturbation
Association: gene-virus associations by differential expression of gene following viral infection
Measurement: gene expression by microarray

Increased expression (300):
IL25, LHX9, TMPRSS11F, LY6E, PLCZ1, TRPM8, CCKBR, HLA-A, OLFM4, HAPLN2, GBP2, RNF169, OR10S1, OR8B4, MYT1L, STXBP5L, OR8J3, RSPO3, MUC15, CCDC6, OVCH2, LIN7A, OTOR, CLOCK, NKTR,
IFNE, GIPR, KCNH7, OR10G4, CATSPER1, ITGA4, CLCA4, USH2A, ACSM2A, TNPO1, ZFP1, OR5H14, DMRTC2, NUP155, OR51I1, TRPM1, KHDC1L, OR10AG1, SORCS1, SRD5A2, OR13F1, FAM135B, CCDC175, PATL1, TRIML1,
DMRT1, CNTNAP2, FAM194C, TMBIM4, PLD5, BMP10, ADAM19, OXTR, GPR179, OR3A1, GBP7, SCUBE3, PMP2, GABRB2, XK, FKBP6, NT5C1B, NPFFR1, MEP1B, FOSL2, PABPC5, SORCS3, FAM78B, LYG1, TMPRSS12,
CTNNA2, WARS1, GABRA1, RET, ZFAND2A, POU1F1, OR1N1, OR5AP2, CFAP107, OR5J2, CLGN, OR4L1, NID1, STX1B, ABI1, PAX6, EPHA6, FSD1, CSMD1, HSD17B2, PROKR2, OCA2, CSMD2, TAS2R1, RNASE10,
PRPH2, PDE1A, VGLL2, GRIN2A, STPG2, SAMD7, NLRP4, DRD1, OR52E8, TMPRSS7, KPNA4, LCN9, PREB, STYXL2, OPN1LW, PTP4A2, ARPC1B, KCNK16, SMC1B, SVOP, PSMB9, C5orf46, OTOP3, GRID2, ANKS1B,
SLC22A15, OTULINL, SLC32A1, MAB21L2, POM121L2, CDH9, SNCB, SPRY3, TMEM207, ERAP1, CLCN5, NALCN, SDR9C7, GLIPR1L2, DESI2, PRL, KNG1, POU4F3, PHOX2A, GSC, OPRK1, ITK, CALB1, PDE11A, OR2S2,
KHDRBS2, C12orf71, PTCRA, LHCGR, NLRP14, NHLH1, ERICH6B, ARIH1, DKK4, QRFPR, TEX13A, LIPM, TEX55, OR2D2, TKTL2, DDX3Y, OR52B4, MAGEB5, AK5, FGF23, ZNF710, AIM2, EIF4E3, CTPS1, STAT1,
TRAF3IP2, BAK1, UBE2K, TBXT, TNIK, LDOC1, GBP4, OR4K2, PKD1L1, PKD2L1, EMD, CXCL10, BATF2, TRIP11, CPSF4L, KIRREL2, IL1RAPL2, ZNF367, OR7G2, IP6K3, OR52N1, OR6C1, STT3B, NF2, ADGRF1,
TH, OR4C16, NEUROD6, FOXD4, OR6C6, IL20RB, CXCR2, PIGA, OR5M3, SLC35F4, MARVELD3, ITGAL, SP9, RHOU, ZPBP, KCNS2, SPN, OR56B1, MAB21L1, SLC35B1, RAG2, HLA-E, NTM, HAND1, SLC8A1,
SLC4A7, ADAM29, IFITM3, UTS2, MS4A13, AVPR2, CABS1, RRAS2, GRID2IP, DENND1C, TCP11X2, DSC3, FAM50B, TPM3, YIPF6, PSPN, OR5D18, GLDN, ATP2B3, RASA3, SLC30A1, TJAP1, IMPG1, PSME2, OR13G1,
DACH2, ANAPC16, FOXI2, USP31, FEZF2, KLHL18, ITGB7, DIPK1C, CDH7, OR51F2, SCN8A, CNTNAP5, SFXN5, VASH2, ANKAR, IGFL3, NHERF4, HINT3, SLC35F1, WT1, TTC39C, NKX2-2, PSMB11, ADAMTS16, SCN9A,
TMEM140, HSD17B6, TAF7L, HRH4, PDE6C, ATP13A5, RNF183, UNC119B, IL18BP, RETNLB, RIPOR2, SAMHD1, ACTL6B, CD274, LMAN1L, PAX3, MRGPRX1, PLA1A, C1QL1, STX16, PDILT, FBN1, PSMB10, SLITRK2, CENPO

Decreased expression (300):
DPM1, SH3GL2, MOB3B, NDP, KRR1, HSD3B1, OLIG3, PRPF6, CACNB2, KLHL3, EMC4, PODXL2, TMED6, EPB42, RANBP3L, RNF5, MPND, NHSL1, SLC27A5, PPARGC1A, CHCHD7, DNASE2B, SMARCC2, MFSD6, KLHL9,
ARL2, ZNF711, KIAA0753, BRWD1, SLC30A9, LSM10, FANCE, DPP4, FBXO3, TCERG1L, NAT8B, FBXO25, ZKSCAN3, MBTD1, ZNF770, HMGN1, KIF5B, PITX2, UNC45A, C19orf44, HCN1, SLC18A1, LAMTOR2, EEF1D, CNNM3,
ALKBH7, FBXL3, BCKDK, CGRRF1, ZNF667, SLC45A4, CAB39L, DNER, CCNDBP1, TMEM59, DAD1, RASSF10, TXNDC16, ADAMTS19, ZBTB37, ACTR6, FAM81A, GNG5, SREK1, AGBL1, KCNJ11, VPS13C, CACNA1E, MTUS2, ZSCAN30,
HERPUD2, DNAJC27, HADHA, ARMC9, ZYG11B, EZH1, MORN4, MAP3K13, SOX8, PLEKHH1, IQCB1, OLIG1, NDUFA1, CCDC70, TDRD1, SLCO6A1, SF3B2, PPM1D, ANAPC2, PLXNA3, IGDCC4, OCLN, ANTXR2, OCRL, PYGB,
YEATS2, RGS9BP, GET1, CDH2, TACR3, DDIT4L, MAP3K4, CARD6, MORF4L1, RPS6KA6, ATRAID, FKTN, CHRNA4, SOX11, AP4S1, SLC50A1, ZNF613, FUT9, ZIC5, DZIP1L, PLEKHA8, MANSC1, PBX3, VARS2, ESR2,
NDUFA5, NR2C1, SNCAIP, SLC71A1, ARID3B, ALG11, YIPF2, FUT8, CCDC28A, BTNL9, ANAPC10, KAT14, NDUFA2, CAPN10, CTDSPL2, KLK5, ENPP3, TCFL5, DNAJC6, FREM1, LMAN2L, TGM4, WDR33, ACSS3, TMEM220,
KCNE5, MOS, MICU1, EFNA2, COX6A1, FSIP2, EDC3, CLDN1, TEX264, MAP2K6, MIPOL1, DSC1, BANK1, CCDC171, IFT140, RINT1, ZNF322, CHRM3, SNX29, SNX19, CNOT10, TUSC2, KLHL14, KCTD14, DZIP1,
UPP2, APLN, TRIM8, CDPF1, RAB3GAP1, NTNG1, PAPOLB, N4BP2L2, PYROXD1, AVPI1, IFT56, IFT38, MOGAT2, CYP24A1, RTN3, KANSL1, FBXO32, GLP1R, ZNF385B, ZC3H11A, TMEM63C, PCDHB4, VIT, CCDC136, C9orf85,
USP46, ALKBH6, CHST8, TBC1D15, SEPTIN12, ARL15, IFT25, ATP1A2, NRN1L, SCG3, KCNJ6, KCNMB1, GJA5, C1orf56, TOPORS, ERLIN1, TAS2R4, CCDC127, SWI5, EYA3, TBCEL, TRPM3, UGT1A1, MIA2, CCDC148,
PEX11B, STRADA, NIPAL1, GFRA1, TST, KCNIP1, SLC38A9, OTUD6A, PNPLA6, PAPPA2, RAB14, LZTS1, IPMK, PDXDC1, ZNF287, ZNF565, RHPN2, UGGT2, ANGPTL1, GALR1, HFE, PRKAG3, UBE2U, TAS2R39, EFCAB3,
FPGT, ABLIM1, TRAPPC9, TENT5D, SERPINB12, FZD6, STRADB, ELAVL2, TCF12, TAFA5, PIGQ, EXTL1, RABGGTA, C8orf34, NIPBL, CHRNA10, TRMT11, LOC101929469, PPP2R3A, GPATCH8, MICAL2, HS1BP3, GPR151, CAPZA3, FTSJ1,
GK5, STIM1, CAMK2A, KCNH3, SYCP3, SERPINA6, TFCP2, SPAG4, KIAA0040, MBNL1, LDAH, MCOLN3, NDUFA7, ZNF326, CDKN2AIP, PPFIA1, SCYL1, WIPI2, FAM53B, NAA35, PAG1, ATP2B2, KRTAP3-3, C9orf78, SYT5
